Organism: Homo sapiens
Source: Enrichr library LINCS L1000 Chem Pert Consensus Sigs
Set type: genes differentially expressed after treatment with a drug or compound
Resource: https://maayanlab.cloud/sigcom-lincs/#/Download

Up-regulated or higher (247):
ACTA1, ACTC1, ACTG2, ADARB1, ADCY7, ADI1, AGR2, AGRN, AKR7A2, ANXA6, APOBEC3B, APOD, AR, ARL4A, ATP2A2, AVL9, AZGP1, AZU1, BCL11B, BST2, BTN3A1, C2CD5, CACNA1A, CAD, CBX5,
CCL5, CCL8, CCR7, CD3D, CD81, CD99, CDC20, CDC25B, CDH1, CERK, CFD, CHAC1, CITED2, CKB, CKM, CLEC11A, CLGN, COL16A1, COL1A2, COL4A5, COL4A6, COL7A1, COTL1, CREB1, CRISPLD2,
CST7, CTNND2, CTSG, CXCL10, CXCL11, CXCL9, DAZAP1, DLK1, DNMT3A, DNMT3B, DROSHA, DVL1, EHMT2, EIF1AY, ENO3, ENPP1, ESD, EXOSC4, EXOSC8, FKBP10, FOXA1, FUS, G3BP1, GAL, GALNT10,
GFPT2, GLG1, GOLGA8A, GOLGA8H, GREB1, GSE1, GYG2, HIRA, HMGB2, HNRNPA2B1, HNRNPH3, HSPA8, IDO1, IFIT1, IFITM1, IFRD2, IGHMBP2, IL2RB, IL7R, IRS2, ITGA4, ITK, ITM2A, JADE2, JARID2,
KANK2, KCNS3, KIF20A, KLHL23, KLHL41, KLK11, KPNB1, KRT18, LAP3, LCP1, LEF1, LGALS3BP, LIN28A, LMNB1, LPCAT1, LRFN4, LRIG1, LTBP3, LUC7L3, LXN, LYST, MAGED2, MAN1C1, MAP3K4, MAZ,
MB, MBTPS1, MCM3, MCM6, MDC1, MDK, MLC1, MLPH, MRPL12, MSL2, MSMB, NBL1, NEFH, NELL2, NES, NKG7, NKX2-2, NOP56, NOTCH2NLA, NRIP1, NSD2, NXF3, OLFML3, PAK1, PAXIP1,
PCF11, PDGFRL, PDZRN3, PFAS, PFKM, PIP, PITPNC1, PLAAT4, PLAT, PLCB3, PMEL, PMP22, PODXL, POLG2, POLR2I, POSTN, PRKCB, PRKDC, PRPF8, PSIP1, PTBP1, PTP4A3, PTPN22, PTTG1, RAB8A,
RAC3, RESF1, RHOBTB3, RNPS1, RPS4Y1, RTN2, SAC3D1, SCO2, SF3B3, SFRP1, SI, SIDT2, SKP2, SLC24A3, SLC25A15, SLC2A4RG, SLC39A4, SLC39A6, SLC75A1, SLC7A1, SLC7A5, SMARCA4, SMC3, SNRPD1, SNX10,
SOCS1, SOCS3, SORD, SPG11, SPG7, SRPX, SRRM1, SST, STAT5B, STC1, STK26, SUPT16H, SVIL, TACC3, TARP, TBC1D16, TBC1D4, TEAD4, TENT4A, TENT5A, TFF1, TFF3, TFPI2, TGFB1, TGIF1,
TM7SF2, TMEM158, TMEM164, TNNT1, TOP2B, TPSAB1, TPSB2, TRMT5, TSPAN4, TTN, UBE2S, UQCR10, USP22, UTP18, WDR6, WT1, YBX3, ZBTB18, ZCCHC14, ZDHHC4, ZIC1, ZNF146

Down-regulated or lower (248):
FAM171A1, IL18, HS3ST2, TNFSF10, C7, TSPAN1, SPRR1B, DNAJB4, DCUN1D4, PDE2A, SERPINB5, PELI1, LIMS1, COX7A2, VSIG4, PPBP, CRIP2, S100A8, FHL1, MCL1, GUCY1A1, KRT5, SFTPC, BMP7, TACSTD2,
AKR1C1, FAM107A, DSG3, SGK1, GNAS, NFASC, PLA2G2A, BTG3, ITGBL1, ZFP36L2, THEMIS2, CEACAM5, RBP4, CDKN1A, SLC31A2, FPR1, BHLHE41, S100A2, DNAJB9, PTPRM, LGALS4, CXCL2, TMEM165, AOPEP, FILIP1L,
IFI27, BLNK, RAB32, NRGN, SNAP25, CORO1C, MME, RHOB, PNKP, KRT6B, EHD3, DAB2, NEBL, JAG1, MAP2, SRPX2, UCHL1, EDEM1, SPINK1, COLEC11, AKR1C2, KRT13, CHST15, TIMM17A, HBB,
C2CD2, DNAJA3, FLRT3, TCIM, TSPAN13, GTF2B, QPCT, SPP1, UPK1B, CYB5R2, F2RL1, MEOX2, STX12, ETNPPL, SIK1, SEC61B, PTPRO, CXCL6, DKK1, FZD6, RNASE1, EMX2, NPR3, RAPGEF5, IL1R1,
NPTX2, KLF4, ADIRF, MCOLN1, PLIN2, DNAJC6, EXT1, NPAS2, MAP7, KRT6A, CXCL8, IPO13, CIAO3, TUFT1, WIPI1, CPB1, SYT1, CGRRF1, SPRR3, CCN1, VCAM1, SLPI, GNA15, CXCL3, CLDND1,
GAREM1, NTRK2, TLR4, JUN, EPHX1, TCN1, COMMD8, MBD2, TACC1, ALOX5, SLC17A3, CXCL5, AREG, TJP2, PTX3, DEPP1, HOPX, LMO3, KRT23, EMP1, HSPA6, CLDN10, TXNDC9, NDNF, GBE1,
CYB5R4, LACTB2, COQ10B, GNAI1, CLEC3B, KRT14, BBOX1, CYP4B1, ATP10D, CXADR, S100P, FOXC1, PGAM1, MAPRE2, SLC12A2, RGS2, CXCL14, GRB7, YPEL5, ATF3, CFI, CTSE, THBS2, CEACAM7, PTGER4,
ADM, KLF6, TGFBR2, CCN2, SGCB, ELF3, PMAIP1, CD163, HSPA1A, AQP1, CSTA, NEDD9, MANF, ANGPT1, PSAT1, EPHA2, S100A9, CYP27A1, MOXD1, MMP10, TBXA2R, AKR1C3, SERPINA5, AHR, CEACAM6,
HIGD1A, CD59, SWAP70, LSM1, ALDH1A1, HYAL1, SDC4, RAP1B, VTCN1, CLIC5, LYVE1, ENPP2, TRIM29, BICC1, PERP, FOXG1, PCLO, ADGRL2, ENPP4, RAB11FIP1, AQP4, TPD52L1, PRSS3, SRGN, PLEKHM1,
JMJD6, GPX2, IFNGR1, NNMT, MMP7, COBLL1, GJA1, IDS, CCN3, TMBIM1, DEFB1, FDX1, SELENOP, CLTB, ABCB1, MARCO, GABRP, LY86, MTUS1, SAT1, TUBA1A, STK17A, PPA1

Gene list: Cisapride
